FZD5 knockdown 96h HA1E
Homo sapiens, Enrichr library L1000 Kinase and GPCR Perturbations

Set type: genes differentially expressed after knockdown, knockout, mutation or overexpression of the named gene
Resource: https://clue.io/

Up-regulated or higher (300):
ABCG5, ABR, ACKR5, ACOT11, ADAM20, ADAM22, ADAM30, ADAMTS6, ALMS1, ALX3, ANKRD26, ANKZF1, AOC4P, AP3B1, APBB3, ARHGAP33, ARID3A, ARID3B, ART4, ATP6V1G2, B3GALT1, BBS9, BCL9, BMPR2, BOK,
BRS3, BTN2A3P, BTRC, C22orf46P, C3orf36, C5, CABP1, CABP2, CABP5, CACNA1G, CADM3, CADM4, CADPS, CAND1, CBFA2T2, CCDC30, CCHCR1, CCL25, CCN2, CCT8L2, CD207, CEP162, CEP164, CEP290, CEP63,
CEP97, CFAP70, CFAP74, CHRNA6, CHST8, CLCN4, CPEB1, CRHR1, CRIP1, CROCCP3, CRYBB2, CRYGA, CUL3, CUL7, CUL9, CXCR5, DAB1, DCAF6, DEFB126, DELEC1, DKFZP434C153, DLGAP1, DLGAP2, DMC1, DNAH3,
DSTNP2, DZIP3, EEA1, EFNA5, EFR3B, ELP6, ELSPBP1, EPHA5, EPOR, ETV1, EXOC2, EZH1, F10, FAM149B1, FARP2, FGF23, FGFR2, FMNL1, GABRE, GABRG2, GDNF, GFOD3P, GLI2, GNAO1, GON4L,
GPR31, GPSM3, GPX5, GSTZ1, H2BC14, HOXA2, HOXD9, HTR1A, HTR4, ID2B, IFNA10, IFNA16, IFNA4, IFT38, IGSF9B, IL25, IQCK, JPH2, KCNA2, KCNC2, KCNJ5, KCNS1, KDM8, KEAP1, KERA,
KLF8, KLHL27, KLKB1, L3MBTL1, LAMA1, LINC01558, LOC100130331, LOC100131532, LOC155060, LOC441204, LY9, LYRM9, MADCAM1, MAP1A, MASP1, MASP2, MAT1A, MBD4, MC1R, MCF2, MEGF8, METTL8, MGAT3, MIR600HG, MLL4,
MLXIPL, MMP24, MRNIP, MST1L, MUC3A, MYF5, MYL10, MYL6, MYO9B, MYT1, MZF1, NAA40, NBR2, NEK1, NEK11, NEURL1, NEUROD2, NOS1, NPAT, NPFF, NPHP4, NPY2R, NR1I2, NSUN5P1, OCLM,
OR12D2, OR52A1, OR7C1, OR7C2, OR7E24, P2RX2, PACC1, PAPPA2, PCDHA2, PCDHB1, PHF3, PHF8, PI4K2A, PI4KB, PIDD1, PIK3C3, PIK3R2, PIK3R4, PKNOX2, PLA2G2E, PLAG1, PLCH2, PLEKHG3, POFUT2, POU6F1,
PPARD, PPFIA3, PRAMEF10, PREPL, PRKAR1B, PRKDC, PRO2012, PROZ, PRRC2A, PSME3IP1, RAB4B, RAD50, RAD52, RAI1, RANBP3, RBBP9, RECK, RGS12, RIC3, RIPPLY3, RNF8, ROM1, RRAGB, RREB1, RRN3P1,
RUBCN, RXRB, SARDH, SCAND2P, SCIN, SCN2B, SERGEF, SGSM2, SH2B1, SHC3, SIX6, SLC10A2, SLC24A1, SLC52A1, SLC5A4, SMAD6, SMC1A, SMO, SPATA6L, SPEG, SPIDR, SPIN2A, SPN, SRGAP3, SUGP2,
SUMO1, SYF2, TAAR2, TAS2R14, TBC1D8, TBR1, TBX5, TECTA, TMEM143, TMEM80, TNKS, TNR, TRO, TRPA1, TRPV5, TTLL3, TUB, TUBG2, TUBGCP4, TUT4, ULBP1, ULK1, VPS13A, VPS13B, VPS41,
VPS53, VWA7, WDR59, WDR5B, WHRN, WNT2B, WRNIP1, XIST, XPC, XRCC1, ZBTB22, ZC2HC1C, ZC3H15, ZFHX2, ZFP36L1, ZKSCAN3, ZNF154, ZNF175, ZNF221, ZNF224, ZNF235, ZNF287, ZNF337, ZNF362, ZNF862

Down-regulated or lower (300):
AARSD1 ABCF2 ACSM1 ACTL7B ADAM12 ADIPOR2 ADM2 AGFG2 AGR2 AKAP4 ALOX12B ALOXE3 AMELY ANAPC1 ARHGAP1 ASIC4 ATF6B ATP10A ATP6V0A2 ATP6V0B ATXN7L1 AUNIP AVIL AZGP1P1 BMP8B
BNIP1 BRF1 BRF2 BTBD7 CAPN11 CBL CCDC134 CCDC70 CCDC86 CCN1 CCN4 CCNT2 CDC14A CDC23 CDC25A CDC25C CDC73 CDK4 CDK5RAP1 CDKN2A CDX4 CLIC4 CLN6 COA7 COL1A1
COL4A1 COQ7 COX10 COX7A2L CRYGB CST8 CSTF2 CTDSP2 CUTC CYP2A7P1 CYP2F1 DCTN2 DDX28 DDX47 DDX49 DHRS12 DHRS7B DNAAF8 DNAJA3 DNAJB12 DPH2 DR1 DRD4 DRG1 DRG2
E2F1 EIF2B3 EIF3J EIF4EBP1 EIF5A2 ELOVL5 ESRRB EWSR1 EXOC3 EXOSC2 FAM76A FBXL18 FEN1 FGF3 FGF8 FN3K FNDC8 FOXO3 FRMD8 FTSJ1 GAPDH GCAT GCNT2 GINS3 GIPR
GMEB1 GOSR2 GPATCH3 GPN2 GPR37L1 GPR4 GPR45 GPR68 GTPBP1 GUCA1B H2AP H3-4 HCG9 HTR3B ICMT IDI2-AS1 IL22 IL3 IL4 IL9 INSL6 IP6K1 IST1 JPT2 KCNA10
KCNA3 KCNIP2 KCNK7 KDM4A KIR3DX1 KRT31 KRT33A KRT35 KRTAP1-3 LAT2 LENEP LFNG LILRB5 LMTK2 LOC100507164 LPAL2 LPCAT3 LPL LTA LY6G6E MAPK4 MCM9 MED6 MED8 MFAP3
MGAT5 MLLT10 MLX MMP20 MRAS MTHFR MTMR8 MTNR1A MTNR1B MYC N4BP1 NACA2 NAGLU NAT10 NCLN NDUFAF3 NDUFAF5 NDUFS3 NECTIN1 NENF NF2 NGDN NOC4L NOL10 NOL12
NOP10 NR2F6 NSUN7 NT5M NTN3 NUFIP1 NUP160 OTUD4 OVOL1 PARP11 PCYT1A PDHA2 PDK3 PDLIM5 PEX13 PEX26 PEX3 PGGT1B PGM3 PHF2 PHLPP1 PKD2L2 PLA2G15 PLK4 POLR2L
POU3F4 PPCS PPIAL4A PPP4R2 PRR14L PSKH1 PSMA5 PSMB5 PSMC1 PSME2 PSME4 PSPN PTPN12 PTPN21 PXDN PYGL PYGO1 RAD51 RAD54L RBPJL REPS1 RITA1 RMDN3 RND3 RNF121
RNF31 RPL10L RPL5 RPN1 RPS3A RPS6 RPUSD2 RRP1B RS1 RSPH14 RUNX2 SCLY SDF2 SDHB SEC14L4 SH2D3C SHH SIKE1 SLC13A4 SLC16A8 SLC19A1 SLC25A17 SLC25A20 SLC25A5 SLC67A2
SNRNP35 SNTB1 SNTB2 SP2 STAM2 TAF2 TAGLN TAPT1 TBL1Y TBPL1 TEAD4 TEC TEX261 TEX28 TIAL1 TINF2 TLL2 TM9SF1 TMEM121 TNFAIP1 TOP3A TPI1 TRAIP TRIB3 TRIM14
TRMO TRPC7 TSFM TTC4 TTI2 TTLL12 UBE2D4 UBIAD1 UBR4 UCHL5 URB1 USP22 VIM VPS26C WDR4 YIF1B YIPF1 ZBTB7C ZHX3 ZNF24 ZNF408 ZNF609 ZNF764 ZNF821 ZP2
